Gene set: CPC001 VCAP 24H-jak3 inhibitor vi-10.0
Species: Homo sapiens
Database: Enrichr library LINCS L1000 Chem Pert
Set type: genes differentially expressed after treatment with a drug or compound
Resource: https://clue.io/

Up-regulated or higher (51):
- AMPD1 (adenosine monophosphate deaminase 1)
- AMPD2 (adenosine monophosphate deaminase 2)
- APLNR (apelin receptor)
- ATP2B1 (ATPase plasma membrane Ca2+ transporting 1)
- CCKAR (cholecystokinin A receptor)
- CDH17 (cadherin 17)
- COX5A (cytochrome c oxidase subunit 5A)
- COX7B (cytochrome c oxidase subunit 7B)
- DCAF11 (DDB1 and CUL4 associated factor 11)
- DTNA (dystrobrevin alpha)
- EMC8 (ER membrane protein complex subunit 8)
- ERC2 (ELKS/RAB6-interacting/CAST family member 2)
- FAM234B (family with sequence similarity 234 member B)
- HAVCR1 (hepatitis A virus cellular receptor 1)
- KCND3 (potassium voltage-gated channel subfamily D member 3)
- KRT84 (keratin 84)
- MCUR1 (mitochondrial calcium uniporter regulator 1)
- MSX1 (msh homeobox 1)
- PEA15 (proliferation and apoptosis adaptor protein 15)
- PLEKHH3 (pleckstrin homology, MyTH4 and FERM domain containing H3)
- PLSCR2 (phospholipid scramblase 2)
- PLXDC1 (plexin domain containing 1)
- PLXNA1 (plexin A1)
- PODXL (podocalyxin like)
- POLR3F (RNA polymerase III subunit F)
- PTMA (prothymosin alpha)
- RFPL2 (ret finger protein like 2)
- RFX1 (regulatory factor X1)
- RIMS2 (regulating synaptic membrane exocytosis 2)
- RNASEH2A (ribonuclease H2 subunit A)
- RPL18 (ribosomal protein L18)
- RPL31 (ribosomal protein L31)
- SERPINB3 (serpin family B member 3)
- SIKE1 (suppressor of IKBKE 1)
- SLC22A1 (solute carrier family 22 member 1)
- SLC30A10 (solute carrier family 30 member 10)
- SLC38A7 (solute carrier family 38 member 7)
- SLC3A2 (solute carrier family 3 member 2)
- SNAPC3 (small nuclear RNA activating complex polypeptide 3)
- SOX11 (SRY-box transcription factor 11)
- SPN (sialophorin)
- SPPL2B (signal peptide peptidase like 2B)
- SQLE (squalene epoxidase)
- SRGN (serglycin)
- SRPK3 (SRSF protein kinase 3)
- SSTR3 (somatostatin receptor 3)
- STK38 (serine/threonine kinase 38)
- SULT1E1 (sulfotransferase family 1E member 1)
- UBR5 (ubiquitin protein ligase E3 component n-recognin 5)
- ZNF83 (zinc finger protein 83)
- ZWILCH (zwilch kinetochore protein)

Down-regulated or lower (43):
GPER1, HAO1, IFT81, PSMG1, FBN1, ABCA6, CD79B, SPTAN1, CROCC, BRCA2, SPP1, OLFML2B, MTFR1, NR2E1, PRKACA, CALM3, BATF, LYRM1, CDC42EP1, ACSBG1, NIBAN1, CCDC85B, APP, DSG2, DAXX,
FN1, ARHGAP35, CR2, CDS2, OXCT1, GOLPH3L, DNAH3, VAT1, GNB5, IHH, NGRN, C6, NALF2, GYS1, EIF5A, MYL9, TENT4A, NAXD
